QTRT1
Homo sapiens, CM4AI KOLF21J CRISPRi Gene Perturbation Atlas, Harmonizome

Up-regulated genes (220):
EPHB3 C19orf73 CHRM4 KCNK3 PRR22 FNDC1 LST1 CFB RALGAPA1 PPP3CC RAB3IL1 ANO3 GOLGA8K RLN3 LRRN4CL KLK12 PGPEP1L ESPNL ZNF30 HS2ST1 CSAD CXorf65 ZSCAN9 IL2RB TLE7
CD160 PPIP5K1 PPFIA3 FOXS1 AOC1 CMTM7 CCNB3 ATP5PD NANOS3 ZNF257 TPSAB1 MUC7 ZNF648 ADAM18 SLC22A16 DSC1 RTP4 PHIP CELA2A CACNA1D GSTA1 PCDH8 ANXA10 PMF1 TUBA3D
CPA4 OGDH ZSCAN4 CD300LD CYP4F12 MSX1 DSG3 UBE2W ABCB7 TIMP3 MIA NXNL1 MYORG MRC1 ASAH2B TRPM5 IL3RA DEFB124 OR10A2 FGF10 LRCH4 PROC GNG5B IZUMO4 RASSF2
NEU4 SAG KLRF2 CMTM5 ABCC4 C11orf68 ZNF248 IZUMO3 KCNK12 CBLC WFDC9 ABCC11 C13orf46 SKOR1 RSPH6A CTSB IP6K3 ZNF382 CPS1 KCNT1 TEX13C RGS8 ENDOG CFI TTLL8
BCL2A1 LDHC FPR2 PHETA2 ABHD18 LBHD1 FXYD2 URGCP TREM2 RARB MAP2K6 DEFB134 CCL25 PCDHGA12 SLC28A3 MEP1A HSF4 LOC102724877 GRAP SLX1A TBC1D3B TSSK4 MYO16 STING1 TRIM74
UCKL1 SLC2A5 H6PD ZCCHC12 SBSN SIDT1 PIWIL3 EMCN SLC25A17 CLEC12A LLGL1 HGFAC TMEM82 PLAAT2 CCL20 ROPN1B CRYBB2 TMEM119 NRTN TEX29 NHLRC4 RHOXF2 TBX4 OPRL1 KLHL33
MS4A4A SGSH GFI1 DDC IRF5 GPR20 B3GNT8 RIMBP3C PLGLB2 TMEM185A SSX1 OR14A2 DYNAP ASIC3 ITGB2 CYP2A6 LIMS3 CD33 CPN2 PBX3 NSMCE2 AKR1C2 R3HDM4 GALNT12 KLHL6
ASCL2 FOXD2 ZNF311 CLEC7A KDM1B CCNG1 BFSP2 BHLHE23 SEMA3E OTUD6A MUC17 SPRED3 HPR PCSK1 MAP3K19 TCERG1L HNRNPU CFAP299 PGLYRP2 GTPBP6 FLRT3 PCDHGB1 NT5C1A TJAP1 PKDREJ
ATG10 POU4F2 AXDND1 PNLIPRP3 DCHS2 CLPS COX6A2 C1orf105 OIT3 SAXO3 TEX12 TRAPPC9 CPA2 ENPEP RABL6 CEND1 PCDHGC5 COL22A1 XPNPEP3 GBP6
